Organism: Rattus norvegicus
Source: PTMsigDB
Category: sites that change under a treatment, curated by PhosphoSitePlus

Proteins with sites that go up (1):
- Trhr (thyrotropin releasing hormone receptor): T365 up; T371 up; S364 up; S360 up; S355 up; S378 up; T375 up; PMID 17989235, 17329249, 19906838, 20345371

Signature: TRH
